Gene set: Genes Down-Regulated In Genes Changed In HDACi 106 Treated Vs Untreated Healthy Donor Blood Cells GSE30933
Species: Homo sapiens
Database: Enrichr library HDSigDB Human 2021
Study: GSE30933
Set type: gene signatures collected for Huntington's disease research
Resource: https://www.hdinhd.org/

Genes (1646):
DYSF, ELP6, TRIP13, TCL1A, PIP5K1C, PNOC, RMI2, LRMDA, STXBP2, RARRES1, NQO1, BCKDK, RBCK1, QDPR, NDN, DNAJB12, EXOSC3, TREM2, MS4A2, UBTF, UROD, RPN2, CD209, NAGPA, MCM10,
SLC7A8, HSPE1, DRC9, PUS7, GUCD1, UNG, SNX8, ZG16B, IL27RA, SBNO2, CDCA7, TM9SF1, TPX2, ZMYM6, NIPSNAP2, FAM20C, TTK, PSMG1, HPS5, SPR, SLC25A14, TIMELESS, ZUP1, ANKHD1, COX15,
GIMAP6, ALDH3B1, CALR, ATAD3C, DHX33, MTHFD2, LSM5, MCM2, PMP22, SELENOP, DNM1L, OIP5, LIF, OAS1, CENPS, ZDHHC16, CKS2, CARD6, WSB2, PEMT, ANXA2P2, BEST1, MX2, CORO1B, RUVBL2,
RPL27A, KRT1, GTF2F1, ATP8B4, SLC5A6, PGAP6, RRS1, AP2M1, SLC30A1, POP7, VKORC1L1, MCOLN1, PGD, NME1-NME2, TTC27, CUL9, MRPS11, HBD, ATRAID, GMIP, CDCA2, EMC1, BLVRB, SLC25A22, ADAT3,
ATP5MF, BPNT2, SCO2, RPE, MCUR1, NUDT3, UHRF1, MRPL54, NPEPL1, BCKDHA, PEPD, RNH1, MKI67, ERGIC3, POLA2, OAS3, PLOD1, SLCO4A1, DCPS, ZNF35, RBM3, LMNB2, ACAD9, TMEM214, ATIC,
ARHGDIA, SPAG7, YIF1B, GET3, DYRK4, CFAP46, NANS, PTPRO, PSG1, PLAU, ZNHIT2, ZWINT, RAB3IL1, LILRA1, ZNF362, AK2, SH3PXD2B, CETN2, HAUS4, ALG8, RALB, LAT2, TACC3, DPH3P1, EFTUD2,
NCKAP1L, AMY1A, MAF, DERA, CD164, CTSS, TMED7-TICAM2, CEP152, TRAP1, RCN1, PHACTR1, TXN, ITSN1, LETM1, RELB, FOXRED1, GTF2IRD2B, HSPA8, ELAC2, G6PC3, MCM4, DNAJA4, EIF6, NHP2, ASCL2,
NUBPL, SLC11A2, NFKBIE, CD84, METTL26, MMP14, ATP6V1F, MICOS13, SPIRE1, COTL1, UBD, KIF11, ARMC6, CISH, STK36, NRAS, LMF2, PNO1, PLEKHG3, SERPINB8, CTSC, MSRB1, SPC25, RPS6KA4, RAB32,
RASSF4, ACER3, NUP188, TXNDC17, NEK6, PPP2R1A, BOP1, PRICKLE1, PMFBP1, UQCRQ, COMTD1, MAN2B1, LTV1, URM1, CCR1, HMOX1, CENPW, NDUFB7, CD300LF, CTSL, MPV17, MGRN1, TANGO2, ARHGEF19, PARP9,
QTRT1, SUSD1, C2CD2, TAOK2, PUDP, DLAT, CHAF1B, PGLYRP1, ANXA2, POGLUT3, NELFE, ITFG1, MAPKAPK3, DRG2, PITRM1, LRFN4, ST3GAL5, MSL3, PRR11, TTYH3, CDCA3, OSBPL10, PPP1R3F, AHSA1, FICD,
ENO1, ATP6V1H, AGMAT, NKG7, PNKD, DENND1A, GLUL, TNFSF13B, GPATCH2, PRXL2C, PDK3, COPE, FAM86B2, UQCR10, BAD, ENG, CABIN1, PCK2, CYRIB, MTFR2, SENP5, PIGT, PNPO, HAT1, CENPE,
AP3B1, FAM91A1, NUDT14, PRR22, LRPPRC, MGAT4A, CCL19, IFT25, NDUFAF6, SFXN4, POLR3F, CACNG6, SEC61A1, DHRS4, PRXL2B, TYMS, CHTF18, TCIRG1, ATP6V0B, SLC6A9, POLR2L, SLC25A10, LAMTOR1, TAPBPL, ATN1,
PAFAH2, NMI, SLC7A5, PFAS, FARSA, SIDT2, IL3, RNASEH2A, MERTK, STX8, TMEM26, METTL3, PEX14, APOL4, PLVAP, NAF1, ADRM1, CNTNAP2, SURF4, PEX26, GPNMB, MPHOSPH6, CLTA, RNASEK, CCL8,
LARS2, FASTKD1, MRPL3, RER1, GINS2, IRAK1, ADAP1, INO80, IL4I1, TUBG1, ATRN, TOMM22, POLR3D, NUDC, AP1B1, EIF4G1, ATP2A2, COQ2, HOMER3, TMEM37, DOK2, HPS1, LAMP5, ZNF787, POLDIP2,
MRTO4, PSMD14, SLA2, ZNF532, MRPL15, ZSCAN5DP, PSG4, NUSAP1, IL17RB, CPA3, SMC4, NR1H3, SNRPF, ZNF185, MBD6, SLC27A3, NAT10, CD163, LANCL2, MTHFD1, MAT2A, SLC2A6, ALG3, SPCS3, PLCB2,
GALE, TARS1, RMDN3, MAP4K1, FARP1, RHBDF2, NOPCHAP1, LRP8, RAD51AP1, TMEM101, KIF2C, BST2, CALU, BLOC1S5, KRT75, CXCL10, TRIM21, COA4, GIMAP8, APOL2, RPP40, CD38, RENBP, VAMP8, MAP3K11,
TMEM248, TNFRSF17, SNTB1, CBS, SCARB1, CEACAM5, RBM28, FLII, PAM16, SKA1, ZSCAN5B, WDR46, BORA, COMMD9, PRXL2A, FAM162A, HBB, FAM156A, LILRA3, C1QC, RFC5, STIMATE, DOCK7, TUBA1A, SELENOS,
MYBBP1A, RRP9, MTMR2, ME1, MTCL2, RGS19, BANK1, SNX11, RPS19BP1, DUSP3, LILRB5, EIF4E2, MTHFD1L, ZC3HC1, INF2, NFKBIB, DRAM1, IDE, ARHGAP31, CXCL11, IRAG2, COPS7A, LYRM4, SLC31A1, STAB1,
LIMK1, COQ9, CAPN1, PKMYT1, TNFRSF14, CTSK, ANKHD1-EIF4EBP3, KPNA2, IVD, SHTN1, CEP55, NUPR1, DAPK1, OSBPL7, NUP85, RPS21, MTLN, DSC2, NTPCR, GNB4, ADORA3, KDELR2, MMP9, MCRIP2, MARS1,
PILRB, SRPRB, TRIM47, SPOUT1, MRPL24, GBP2, PEX10, PSMB2, RFX5, FCRL2, GUF1, PSMA5, MDH2, CEACAM6, EIF4A1, TIMM44, BCL3, NLRX1, TROAP, KNOP1, POLQ, PSMB5, POLE2, EIF3B, AMY2A,
RASGRP2, FKBP2, DCUN1D5, KCNJ5, CD72, SRSF7, KIF4B, ATOX1, ZNF282, THOP1, TRPV4, SRM, LPAR1, LGALS9, PPCS, ERCC1, CLN6, PARP3, TAB1, DNAAF5, MAD2L1, INTS3, HDC, ENY2, FLVCR2,
GAS6, BYSL, TBC1D10B, PHGDH, CSF2, IFITM3, ACP5, DHX35, HK3, DPAGT1, POLR3K, SLC2A8, MS4A6A, RAD23A, MCOLN2, CCDC34, TOR3A, LYL1, GEMIN6, DCTPP1, DSCC1, RRP12, NDUFS8, PSMG2, RAD51D,
PDE12, CAPZA1, SLC1A3, TCN2, VASH1, OSBPL1A, FAM156B, PSMA3, SLC25A16, FAH, PARPBP, RFC3, CAPNS1, ACACA, MRTFA, SLAMF8, MAIP1, TAP1, CAMP, OSGIN1, VPS18, POLR1C, MON1B, CTNNBL1, CLDN23,
SAR1B, TSC22D3, GRIN3A, DERL3, CD2BP2, WDR81, DMWD, MAK16, IDH3A, TYSND1, OAF, P2RX4, TOPBP1, SASH1, RTCA, NIT2, CDC20, RPEL1, CHST13, FRMD3, CD4, TMEM134, DHRS4L1, UFC1, RPN1,
DNAJB11, USF2, HEXA, FARS2, ENDOG, DDX10, MRPL12, RPLP1, PES1, C2, LAMC1, TXN2, KIAA0753, WDR90, STK11IP, FOLR2, RBMX, HMMR, EPSTI1, EIF2B2, GMPPA, SETD4, ARPIN, CSRP1, EXO1,
PDSS2, CENPF, DPH3, FCGRT, PARP12, TXNRD2, GBGT1, TRIOBP, APOL3, KATNB1, RRP15, CDC45, NSDHL, AHCY, MAPKAPK5, RBM7, SLC38A12, DHX58, MTHFS, CCNL2, WARS1, TRMT1, ECSIT, CMKLR1, TNS3,
COX7B, UCP2, NAGA, TMEM268, MED24, PSG9, EDNRB, C1S, SLC49A3, CARD9, DIS3L, VPS51, SIN3B, FBXW9, JOSD2, SLC6A12, THOC5, LILRB2, KXD1, PI4K2A, PVRIG, CCDC24, FUT4, EXOSC5, OS9,
MCM5, DOHH, MOB3C, ANXA4, EBNA1BP2, YJU2, PGM2, RFXANK, FOXM1, SPRYD4, NFE2L1, CCNYL2, ZDHHC24, RPS7, ARHGEF10L, SPRING1, OAS2, VPS35L, AURKB, CENPP, KCNK6, CEACAM1, CNDP2, CSNK2B, SNRPD1,
FAM174C, RBM18, PSTPIP2, PTRH1, VAMP3, ASPM, UCK2, TMEM138, UQCRHL, ARHGAP9, SPRED1, SIL1, GATA2, MLYCD, ERICH1, DSN1, INPPL1, TAPBP, MRPL37, KMO, NRG1, COPS6, PARL, PISD, RHBDD1,
PLK4, CD40LG, PIK3AP1, CHMP2A, IDH3B, GRWD1, NDUFAB1, TP53BP1, NRROS, GADD45GIP1, SH3BP1, MSRB2, TTC39B, HCFC1, PI4KB, CTSA, NCEH1, IL13, TEDC2, PCBD1, PTMA, TRMT61A, PLXNA1, PSG8, ACSL5,
TRAF3, ADPRS, MYO5A, FCRL1, CSK, MGAT1, NUTF2, CLUH, GNL2, C1QB, GPBAR1, H2AX, TRAFD1, IFI35, LILRB1, SLC52A1, LGALS9B, ZSCAN5C, PTPN23, NCAPG, BRMS1, DHX38, TUBA1C, TUBB4B, MRPS15,
CDKN3, DLGAP5, MYD88, MINDY1, BRCA1, AARSD1, HSPA4, PPAN-P2RY11, MANF, DOLK, ABCC3, USE1, NDUFB2, GNA15, RGS12, GPR137, VAV2, BRI3, TSPAN10, IRF9, CCN2, PARP10, NOC3L, FAS, ODF2,
CAD, DBI, TRIP6, TRPV2, F13A1, DCAF4, ABCB6, NOP14, PRPF38A, CYFIP1, GSS, ABHD16A, PSME1, RNF19B, FANCD2, NOC2L, CENPS-CORT, GINS4, TOMM40, ZPR1, IMP4, MTR, L3MBTL2, SLC25A46, ZNF513,
TMCO4, SIGLECL1, ALYREF, TREX2, TLR4, MED12, ZMYND11, PIWIL2, ESR1, CCNB1, DPH2, KIF24, STAT1, NDC1, SERPINF1, MFSD1, MFSD12, PRORP, EEF2KMT, TTC23, IGFBP7, ENC1, MIIP, RBM4, VRK1,
PLD6, SLC25A13, PFDN6, EDEM2, APOC1, ALK, RRP7A, LSS, ARHGAP22, POLD1, BUB1, ZSCAN26, KLHL18, CRELD2, AP5S1, HSPH1, NUCB1, STEAP3, RBM42, TOE1, DNPEP, GNGT2, NUDT2, EMG1, ENTPD1,
BATF, PARP14, NME2P1, ATPAF2, SLC8B1, EAF1, SEMA4A, TNFRSF8, DYNC2I2, APEX2, C1QA, ISOC2, CKS1B, ME2, HSD11B1, GTF2IRD2, TBCB, HSD17B10, HMBS, HYOU1, AVEN, NDUFS4, NAA20, HINT3, UBA7,
CHIT1, ACTR3, PBDC1, EMP3, TMED7, IQCK, HEATR1, ARHGEF18, NDUFA10, SLC39A3, FAM78A, GALNT1, BBS1, IDH2, FUCA2, MAL, MRPS17, MOK, FAM174A, TSEN2, NUP37, TNFAIP2, EIF2B3, TMED1, E2F2,
CYP27A1, TMEM147, CHST14, PUS1, CYC1, PLA2G7, PCSK7, WASHC3, FOLR3, VARS1, HROB, ZDHHC12, CHAF1A, CLTC, DPP7, MYO19, RBM4B, LGALS9C, DTD1, BHLHE41, TEDC1, CFP, FBN2, CTPS1, HECTD3,
TOR2A, MICALL1, MUL1, TTLL12, SLC49A4, PANK3, MKKS, CRLS1, CAMK1, MYDGF, ZNF202, PTPA, IGFLR1, APEX1, ADCK1, UBE2K, DROSHA, MVP, GAL, CTSV, P2RY6, KIF20A, RTL6, CCNF, SLC7A7,
ABCC4, SSRP1, USP5, PDCD5, ARSB, CENPA, CENPM, GPR84, DHRSX, LOXL3, LIN9, TPSB2, BCAP31, IKZF4, FES, JAK2, GGCT, APH1B, FASN, SLC2A9, DHRS4L2, CCDC32, FH, SLC45A3, AMY2B,
NDUFV2, NR2C2AP, IFIH1, STARD13, P4HB, IPO4, FIS1, SPATS2L, FAM86B1, IFNGR2, DTYMK, BCL2L2, CDK5, CALHM6, E2F4, RTN1, HEATR3, PPRC1, SPAG5, MAP3K20, CASP4, CLEC10A, ELMOD2, DUT, ALDH16A1,
BASP1, ABCE1, XRCC3, MAN2B2, GTF3C2, TRUB2, DCSTAMP, GHDC, CNRIP1, UBFD1, NUP205, DUS3L, VRK2, ZNF689, POP4, SAMM50, FERMT3, ENTPD7, NDUFS6, ETNK1, PTPN6, LSG1, AUNIP, RFX1, SLC3A2,
SEC22C, COG7, LAP3, UQCRH, MEOX1, MGMT, URB2, CPNE8, TCTN3, PDIA4, ADI1, UAP1L1, MBD3, ZNF280D, TMEM208, SGO2, STOML2, IL2RA, TIPE2, MLST8, TNFSF13, SLC19A1, CTSH, NAGLU, PDIA6,
TSPAN32, ENOX2, UTP4, MRPL27, THOC6, MIS18BP1, PBK, UBE2T, TMEM144, POP1, LST1, LSM6, ARFGEF2, SLAMF1, DDX60, LXN, PARVG, FAAP24, PLAGL1, LAD1, CSNK2A3, RMDN1, HSP90B1, LY6G5C, XAF1,
C1QBP, ACOX3, APOL1, POLR2G, GPAA1, FN3KRP, SLC27A2, ABHD14A, PALB2, DDTL, CDC25A, TSPAN4, CFAP36, UBIAD1, KIF14, TSLIG3A, HAVCR2, MVB12B, DDT, TIFAB, PMF1-BGLAP, CYB5D1, STARD8, GBP3, MRPS12,
SNX10, MAPK13, SRPK2, UQCRC1, EEF2K, PDIA5, MRPL11, LAMB2, TMEM176A, BDH1, SLC38A7, LRRK1, E2F3, ARHGAP4, SLC37A2, RPF2, PARVB, PYCARD, POLD3, IL12RB1, ITFG2, PDCD2, KIF22, CSNK2A1, WDR5,
ATP6V0A2, SIGLEC1, TTF2, SLC38A5, RNF123, ITPR2, PSG6, EIPR1, BUB1B, PPARGC1B, COMMD10, FBP1, MS4A6E, ATG7, SLC9A9, CHCHD6, RPUSD1, DDX51, FCHO2, ELL2, SH3TC1, SAMD4A, TIMM23, NHLRC3, CENPN,
CXCL9, ATAD3A, B4GALT7, JADE2, ALDH7A1, MB21D2, MUC1, CAMK1G, MRPS24, DDA1, LILRA4, KIF20B, TNS1, PTRH2, CPSF2, SARS2, MED27, BLNK, PDSS1, DDX39A, ANKRD33, PIGO, ICOSLG, PMF1, NCF4,
NHLRC2, ARRDC4, AMY1B, ATP2C1, SGPL1, IPO13, ARHGAP10, GPSM3, GLMP, SETDB2, SERPINH1, GSTP1, MYOF, GLA, GANAB, ATL3, NDUFV1, SLC38A6, CGAS, LIPA, LILRA2, FDX2, TK1, CEACAM21, SNX33,
ERAL1, OLFML2B, ACO2, RTP4, AKR1A1, DRAP1, NOL6, KCNMA1, PDE6B, AP3D1, MYO7A, IQCE, LRRC41, ATP6V1D, GPI, ATP5MC3, PSMB10, KCNK13, TLR1, PSG3, LY96, CDCA5, FANCI, NRP1, DPP3,
STAT5A, JCHAIN, MCTS1, DOCK1, DOK3, SEC11C, TRAF2, DCAF4L2, MYO9B, SEC13, NABP2, BATF2, GATB, RANGAP1, STIP1, COPRS, SCCPDH, FIZ1, NME2, CLEC7A, HAMP, MGLL, DPP9, FCER1G, CCDC9B,
USB1, MLH1, TEX264, SLC29A3, MCTP1, SQSTM1, BAZ2B, WDR4, AFG3L2, PUM3, AGTRAP, ATF5, CMBL, CDK12, ODC1, L3HYPDH, TIMM23B, VAC14, MPDU1, APOOL, NUDT16L2P, PSMB3, PCCB, RRBP1, ATP5F1D,
CORO1A, GUSB, ACOX1, ALG14, DCTN1, ACY1, COX6B1, SYNCRIP, GPR34, IBTK, MIPEP, PDK4, CDK4, PCLAF, GBE1, PDPN, CTSZ, PSMB8, MYG1, ARMH3, SMARCB1, SLC1A5, CCL2, COL23A1, DNAJC3,
SUMO3, TIMM21, CIP2A, ZBTB32, PTCD1, MPP1, EARS2, A2M, ECE2, TDRD7, SULF2, TFRC, TRAPPC9, CPLANE2, HDGF, SMC2, ARRB1, CHCHD3, TOR4A, UNC13D, ICAM1, MGST2, DGKA, MRPL23, KCNJ2,
CLEC4A, UBE2S, MRPS26, COQ7, AVL9, TMEM126A, NEFH, CACNA2D4, CYB561D2, CDC23, GFM1, ATP6V1C1, NDUFS3, BOLA2, DHRS7B, AGPS, SNRPC, YARS2, DARS2, CSTF2, WDR55, FUOM, RAD54L, SLC15A3, PSME3,
RNASEH2B, STT3A, ALG5, PSMC2, MTOR, RRP7BP, EPHB2, GMPPB, TM6SF1, HAPLN3, MCRS1, ATAD3B, ABI3, MRPS35, CCNYL1, TPSAB1, ZNF593, PSME2, FBXO6, GLYCTK, PTAFR, LACTB, SLC35C1, PGLS, ATP13A1,
PHPT1, CEACAM7, SLC46A1, SF3B5, MRPS16, CDK1, LTB, DDOST, PSMB6, ARHGEF11, MOV10, SIGLEC24P, LHFPL2, PLPP3, SRFBP1, TYMP, METTL1, CTNS, PLOD3, TP53, P2RX7, ACP2, SCIMP, COMMD1, STIL,
IGSF6, KIF4A, ATP13A2, CD63, RBP7, APOBR, ABHD5, TNFRSF21, FEZ2, B3GAT3, PSMD1, PSMD2, AFG1L, ELOVL1, MLEC, SLC35B1, IFRD2, ANKRD22, SLCO2B1, SLC36A1, PTRHD1, SMPD2, CCNA2, STX7, LEO1,
PAK1IP1, CARMIL2, DTL, DNPH1, DDIAS, PTGES2, CDCA8, KIF15, PIGQ, ACOT11, TM4SF19, SFPQ, MTFP1, PKD2L1, TSC2, PFKL, ANGEL1, SPATA20, CCL17, CHFR, CASP5, NEU1, PDGFC, KATNIP, UBE2L6,
TIMM10, PSG7, IFI44, IKBKE, PSMB7, SUV39H1, CPT2, KNTC1, APRT, BLM, ENPP2, PMM2, DPCD, NADSYN1, DUS1L, DELE1, POMGNT1, GSDME, SLC25A3, NR1H2, YARS1, HSP90B2P, HNRNPAB, BCL2L1, CCNYL3,
CDC25B, RRM2, LILRA6, CCDC134, COLGALT1, GALC, MARCO, NAGK, CDT1, PIGW, PSEN2, SLC38A10, CANX, QTRT2, IFITM2, PEBP1, MTX1, FCER1A, GOT1, RHOT2, DUSP23, NLN, CACNA2D3, CXCL12, HSCB,
MLKL, TPRA1, WRN, EMC7, SLC52A2, COMT, POLR2E, MED25, TMEM236, SNRNP25, NOP16, DAB2, NDUFAF2, ABHD12, CIITA, NUP93, SSNA1, ATAD2, DCAF4L1, PAX8, TPCN2, NDUFA9, COLEC12, UBAC1, RBP1,
NDUFC1, BIN1, MIX23, APEH, MRPS7, OGFR, RNLS, MTERF1, HJURP, ZCWPW1, GBP5, NOC4L, LRPAP1, KIF1C, WDR12, ABHD2, GPATCH4, PPARG, CD81, BTK, GYS1, NUDT1, ZSCAN5A, CYB561A3, DAZAP1,
TESC, GBP1, SLC39A11, CLEC11A, COX8A, HNMT, MELK, GASK1B, DEF8, MX1, CCDC43, POMP, DPEP2, RASGRP3, SDHB, TRAPPC2L, NINJ2, TMEM143, CKAP2L, SRPX, DCTN3, SPPL2A, UBE2C, ATP6V0C, SLC35A2,
BOLA2B, MTG1, POLE4, CHCHD5, PIR, PTGES3L-AARSD1, ACOT7, IL17F, AMER1, DESI1, RNASEL, PHF19, TMED3, BAX, SEMA6B, NDUFAF5, CLPTM1, TOP2A, BANF1, ITPA, LGALS3BP, RECQL4, GTF3C6, AP2A1, ASF1B,
GOSR2, E2F1, ESF1, CCNB2, MMP25, PPAN, ATP5MC1, THUMPD2, RHBDD3, IL4, UQCC2, TMEM167A, HSD17B14, DNTTIP1, CHCHD10, AMY1C, CHEK1, HS3ST2, MS4A3, TIMM8A, NDUFA7
